Organism: Homo sapiens
Source: Enrichr library RummaGEO DrugPerturbations 2025
Set type: genes differentially expressed after treatment with a drug or compound
Resource: https://rummageo.com/

Up-regulated or higher (1096):
AAK1, AATF, ABCA13, ABCA6, ABCC3, ABCC5, ABCF1, ABCG2, ABLIM1, ACAD11, ACOD1, ACTA2, ACTN2, ADA, ADAMTS1, ADAMTSL4, AFAP1L2, AFF4, AGMAT, AHNAK, AHNAK2, AKAP12, AKAP13, AKAP17A, AKAP8,
AKAP9, ALDH1A3, ALDH7A1, ALPK3, ALS2, ALX4, AMER1, AMIGO2, AMOTL1, AMOTL2, ANK1, ANKHD1, ANKRD1, ANKRD30BL, ANKRD33B, ANKRD36B, ANKRD45, ANKRD53, ANKUB1, ANO9, ANXA1, ANXA2, AP5B1, APLP2, APOBEC3C,
ARGLU1, ARHGAP10, ARHGAP23, ARHGAP30, ARHGAP5, ARHGDIB, ARHGEF11, ARHGEF26, ARHGEF40, ARL10, ARL4C, ARMCX6, ARPC2, ARSJ, ASB14, ASB6, ASIC1, ASPDH, ASXL1, ATG14, ATP11C, ATP2B4, ATP6V0A4, AXL, BAG5,
BAHCC1, BAZ1A, BAZ1B, BBC3, BBX, BCAM, BCL2L11, BCL2L14, BCL6, BCLAF1, BDKRB2, BDP1, BEAN1, BEND6, BEND7, BEST1, BHLHE40, BICD2, BMP7, BORCS7, BRD1, BRD2, BRD9, BSN, BTG2,
BTG3, BTN3A1, C16orf82, C16orf89, C16orf96, C1QL3, C1QTNF9, C20orf203, CA12, CACNG8, CADM1, CALD1, CALHM1, CALHM5, CALM1, CALR, CAMK2A, CAMSAP2, CAPN2, CAPRIN2, CARD10, CASP10, CASP4, CASTOR2, CAV1,
CAVIN1, CBX5, CC2D1A, CCAR1, CCDC142, CCDC187, CCDC43, CCDC47, CCDC93, CCL24, CCN5, CCND1, CCNE1, CCNL2, CCP110, CCR7, CD177, CD28, CD44, CD82, CDC20B, CDC37, CDC42BPG, CDCP1, CDH13,
CDH5, CDIP1, CDK11B, CDKN2B, CDX2, CEACAM1, CEACAM20, CELF2, CENPT, CEP250, CEP78, CEP85L, CFAP119, CFAP144, CFAP45, CGN, CHD6, CHD8, CHRNA4, CHRNA5, CHRNB4, CHST15, CHST3, CHTF8, CIBAR2,
CLCA2, CLDN1, CLDN15, CLEC1A, CLIP1, CLIP4, CLSPN, CLSTN2, CLU, CMBL, CMTM3, CNN2, COG1, COL17A1, COL1A1, COL21A1, COL27A1, COL2A1, COL6A1, COL7A1, COL9A2, COLQ, COMP, CPE, CPLANE1,
CPM, CRCP, CRYBG2, CSF1, CSF1R, CSNK1G1, CSPG4, CTCF, CTNNBL1, CTNS, CTSA, CTSV, CTTNBP2NL, CUBN, CUEDC1, CXXC1, CYFIP2, CYP1B1, CYP4F2, CYP4F3, DACH1, DALRD3, DDB2, DDI2, DDX24,
DDX27, DDX56, DGAT1, DGCR8, DGKA, DGKZ, DHX38, DISP2, DLK1, DNAH10, DNAH8, DNAI3, DNAJA4, DNAJC5, DNAJC5G, DND1, DNM1, DNM3, DNMT1, DNTTIP2, DPEP1, DPP9, DQX1, DRAM1, DRAXIN,
DRC11L, DRC7, DSPP, DST, DSTYK, DUOX1, DUOXA1, DUSP6, DYNC1H1, DYNC1I2, DYNC1LI2, DYNLT4, DYRK1B, E2F7, ECM1, EDA2R, EDRF1, EEF1D, EFCAB12, EFHB, EFNB1, EGFLAM, EGR3, EHD1, EI24,
EIF3C, EIF3L, EIF4G1, EIF5, ELAPOR1, ELAVL2, ELF3, ELFN2, ELOF1, EMILIN2, EML4, ENAH, ENC1, ENDOU, ENOSF1, EOMES, EP400, EPAS1, EPHB6, EPN3, EPPK1, EPS8, EPS8L2, ERC1, ETV3,
ETV7, EVX1, EZH2, EZR, FABP3, FAH, FAM110B, FAM13C, FAM153A, FAM169A, FAM193A, FAM229A, FANCB, FASN, FAU, FAXDC2, FBN2, FBXL18, FBXO44, FBXW7, FCN1, FDXR, FETUB, FGD2, FGF1,
FGF10, FGF18, FGFBP1, FHL2, FILIP1L, FKBP14, FLNC, FLYWCH1, FMO3, FMR1, FOSL1, FOSL2, FOXD1, FOXI3, FOXO3B, FTH1, FTSJ3, FXYD2, FXYD3, GABRD, GABRR3, GADD45A, GADD45B, GALR1, GAN,
GASK1A, GASK1B, GAST, GATA3, GATA6, GBP6, GCLM, GDPD5, GGCX, GGT5, GGT6, GHRL, GJB5, GJD3, GK5, GLIPR1L1, GLTP, GNGT2, GNL3L, GOLGA8B, GOLGB1, GPAT3, GPATCH2L, GPATCH8, GPC4,
GPR18, GPR20, GPR87, GPRC5A, GPRC5D, GPS2, GRM4, GSG1L2, GSK3A, GSR, GSTM2, GXYLT1, HAL, HAND1, HAP1, HCRTR1, HEBP2, HEG1, HES2, HEXIM1, HHIPL2, HIC2, HIPK3, HMGXB3, HNRNPH1,
HOXA1, HOXA10, HOXA11, HOXA3, HOXA4, HOXA5, HOXA9, HOXB4, HOXB5, HOXB7, HOXB8, HOXC11, HOXC13, HOXC6, HOXD11, HOXD13, HR, HRH4, HSD3B7, HSP90AB1, HSPA12A, HSPA4L, HSPG2, HTR3B, IAPP,
ICOSLG, IDH3A, IER2, IER3, IFI16, IFIT2, IFIT3, IFT122, IFT54, IGF2, IGF2BP2, IKBIP, IKZF3, IL10RA, IL11, IL17RA, IL22RA1, IL24, IL27RA, IL31RA, IL32, IL6R, INKA2, IP6K3, IRAG2,
IRF1, IRF2BP2, ISCU, ISLR, ISYNA1, ITIH5, ITPKB, ITPRIPL1, ITPRIPL2, ITSN2, IWS1, JADE2, JAK1, JAKMIP3, JCAD, JUN, JUND, KANK2, KAZN, KBTBD4, KCNC4, KCNE5, KCNH8, KCNJ6, KCNMA1,
KCTD11, KDM1B, KDM2A, KIAA1328, KIAA1755, KIAA2012, KIF3B, KLF5, KLHDC1, KLHL31, KMT2A, KMT2B, KMT2C, KPNA1, KPNA4, KPNA6, KPNB1, KRR1, KRT17, KRT80, KTN1, LAD1, LAMB3, LAMC1, LAMC2,
LAPTM5, LATS2, LDLRAD1, LDLRAD2, LEF1, LENG9, LGALS7B, LGI4, LGR6, LHX1, LIMA1, LIMCH1, LIMK2, LIX1, LMOD2, LOC102724023, LRIG3, LRP10, LRRC17, LRRN4CL, LSG1, LUC7L3, LUZP1, LY6G5B, LY6G6F,
LY9, LYAR, LYPD1, LZIC, LZTS3, MACF1, MAGEA10, MAN1A2, MAP1B, MAP3K1, MAP3K14, MAP3K15, MAP4K4, MAP4K5, MAPK13, MAPKBP1, MARCHF10, MARVELD3, MCAM, MCF2, MCOLN3, MDM2, MDN1, MED12, MELTF,
MESD, METAP1, METAP2, METRNL, MFAP1, MGP, MICAL3, MICALL1, MICALL2, MIER1, MIMS2, MITF, MIURF, MIXL1, MLKL, MMP14, MMP2, MOB3C, MORN3, MOV10, MPP3, MRGPRF, MRI1, MRNIP, MROH6,
MRPL41, MSGN1, MSH5, MSN, MSX1, MSX2, MTCL1, MUC16, MUC5B, MXI1, MYEOV, MYH15, MYH16, MYL10, MYL9, MYO6, MYO9B, MYOF, MYPN, NACAD, NACC2, NANOS1, NANOS3, NAP1L4, NAV2,
NAV3, NBPF14, NBPF26, NBPF8, NCBP3, NCOA6, NCS1, NDRG2, NDST1, NDUFB9, NECTIN4, NEFH, NEFL, NEFM, NENF, NEURL4, NEXN, NFATC2IP, NFKBIZ, NHLH2, NHSL2, NIPAL3, NKD1, NKTR, NKX1-2,
NKX2-5, NLRC5, NME1, NMT2, NNMT, NODAL, NOLC1, NOP56, NOPCHAP1, NOSTRIN, NOTCH4, NPB, NPIPA8, NPIPB11, NPPB, NPTX2, NQO1, NR2F2, NRDE2, NRP2, NSA2, NSD3, NTRK2, NUAK1, NUAK2,
NUDC, OAS1, OAS2, OLFML1, OLFML2A, OLR1, OPA3, OPRD1, OR1D2, OR7G2, OR8D4, ORAI3, OSBPL3, OTP, OTUD3, OVOL1, P2RY14, P2RY2, P3R3URF-PIK3R3, PA2G4, PADI4, PALLD, PALMD, PAPPA, PARP14,
PARP15, PARP9, PARVG, PBX4, PCDH17, PCDHA12, PCDHA5, PCDHAC1, PCDHGA5, PCGF2, PCLAF, PCP4L1, PCSK7, PDCD11, PDE1B, PDE4C, PDE4D, PDE6C, PDGFA, PDGFB, PDPR, PEA15, PEAK1, PELP1, PEX10,
PEX26, PGF, PGLYRP3, PGM5, PGPEP1, PHACTR3, PHLDA2, PHLDA3, PIGN, PIK3R1, PKN2, PKP1, PKP2, PLA2G5, PLAC8, PLAT, PLEKHD1, PLEKHG3, PLEKHG5, PLEKHH3, PLK2, PLK3, PLTP, PLXDC1, PMEPA1,
PNKD, PNN, PODNL1, POLD3, POLGARF, POLH, POLR1G, POLR2A, POLR2J3, POM121, POM121C, POTEC, POTEF, POU2F2, POU2F3, POU3F1, PPARGC1B, PPEF2, PPFIA1, PPFIA4, PPFIBP1, PPIG, PPM1G, PPME1, PPP1R13L,
PPP1R15A, PPP1R9B, PPP2R2C, PPY, PRAP1, PRDM2, PRDM4, PRELP, PRLHR, PROCR, PROM2, PROZ, PRP4K, PRPF38B, PRR5, PRR5-ARHGAP8, PRRC2C, PRRG4, PRTG, PSMC3, PSMD2, PSMF1, PSTPIP1, PSTPIP2, PTAFR,
PTCHD4, PTGDR2, PTGES, PTPN14, PTPN7, PTPRE, PTPRM, PUM3, PVALB, PYDC1, PYGO1, RAB11FIP1, RAB13, RAB31, RAI1, RAI14, RARB, RARG, RASA2, RASSF3, RBBP4, RBM10, RBM15, RBM17, RBM19,
RBM20, RBM22, RBM25, RBM28, RBM39, RBM41, RBP4, RBP7, RC3H1, RCOR1, REL, RELT, REP15, RETSAT, REXO2, RFX1, RGPD2, RGS16, RGS5, RHBDL2, RHBG, RHOB, RND3, RNF144B, RNF168,
RNF19B, RNF20, RNF43, RPAP3, RPL13A, RPS19, RPS20, RRM2B, RRP12, RSKR, RSRP1, RTL10, RTL4, RTL5, RUNX2, RUNX3, RXRA, S100A13, S100A3, S1PR1, S1PR3, SACS, SAFB, SAFB2, SCAF11,
SCAMP4, SCNN1D, SEC14L2, SEC14L6, SEC31A, SECTM1, SEMA3B, SEPTIN11, SEPTIN4, SERPINB5, SERPINE1, SERPINE2, SERTAD1, SETD3, SFTPD, SFXN3, SFXN4, SH2D6, SH3RF2, SH3TC2, SHE, SHISAL1, SHROOM3, SHTN1, SIMC1,
SKAP2, SKIDA1, SLC12A3, SLC16A3, SLC19A3, SLC20A1, SLC25A19, SLC25A21, SLC26A4, SLC2A1, SLC2A12, SLC2A3, SLC34A2, SLC38A1, SLC46A1, SLC48A1, SLC4A11, SLC4A7, SLC52A1, SLC5A3, SLC6A12, SLC6A17, SLC7A6, SLC7A8, SLK,
SMAD3, SMAD5, SMARCA1, SMARCC2, SMC1A, SMCHD1, SMIM31, SMPD3, SNTB2, SOST, SOX7, SOX9, SP140, SPAG9, SPATA13, SPATA16, SPATS2, SPECC1, SPNS1, SPRY4, SPTAN1, SQSTM1, SRARP, SREK1, SRGAP2,
SRP14, SRPK1, SRPX2, SRRM1, SRRM2, SRRM3, SRRT, SRSF11, SRSF4, SRXN1, SSR1, SSUH2, ST13, ST18, STIM1, STK17A, STK38, STK4, STON1-GTF2A1L, SULF2, SULT1C4, SUMF2, SUPT16H, SUSD6, SYNE2,
SYNGR1, SYNJ2, SYNPO, SYT17, SYTL4, TACR2, TAF3, TBC1D4, TBC1D8, TBC1D9, TBX3, TBXT, TCAF2, TCAP, TCEA3, TCEAL7, TCF7, TCHP, TCOF1, TEAD1, TEKT5, TFCP2L1, TFEC, TGFBR3, TGM1,
TGM2, THOC3, TIAM1, TIGAR, TIMP2, TIMP3, TIPE3, TLE3, TLE4, TLR6, TM4SF18, TM7SF3, TMC2, TMEM106A, TMEM184A, TMEM212, TMEM217, TMEM236, TMEM40, TMEM45B, TMEM52B, TMEM63A, TMEM86B, TNFAIP2, TNFRSF10A,
TNFRSF1B, TNFRSF25, TNFRSF9, TNFSF10, TNFSF15, TNIK, TNIP1, TNIP2, TNNC1, TNNT2, TNS3, TOB1, TOB2, TOP1, TP53BP1, TPM2, TPR, TREM2, TREML1, TRH, TRIAP1, TRIM29, TRIM3, TRIM63, TSLIG2,
TTF2, TTL, TUBB4B, TUFM, TUT4, TWNK, TXNRD1, UBA52, UBAP2, UBASH3B, UBE2L5, UBN2, UBR4, UCN2, UFD1, UNC45B, UPB1, UPF2, USF1, USH1C, USP11, USP18, USP21, USP3, USP36,
USP48, UTRN, VSIR, VWCE, WASF2, WFIKKN2, WHAMM, WIPF2, WIPI2, WLS, WNK4, WNT4, WNT7B, WSB1, WWC1, XDH, XPC, YAF2, YBX3, YJEFN3, YLPM1, ZBTB38, ZBTB43, ZBTB7B, ZC3H12C,
ZCCHC10, ZFHX3, ZFR, ZGPAT, ZMAT3, ZNF106, ZNF225, ZNF3, ZNF326, ZNF37A, ZNF385A, ZNF488, ZNF512, ZNF609, ZNF625, ZNF703, ZNF793, ZNFX1, ZP3, ZRANB2, ZSWIM8

Down-regulated or lower (812):
A1BG AARS1 AASS ABHD10 ABT1 ACOT2 ACOT8 ACOXL ACSS2 ACTR6 ACYP2 ADA2 ADARB2 ADCK1 ADCY5 ADD2 ADH5 AFF2 AGA AGL AGPAT4 AK4 AK6 AKIRIN2 AKNA
AKT1 ALDH1L2 ALDH6A1 ALKBH2 AMN1 ANK3 ANKAR ANOS1 APELA APOBEC3D APOF ARF4 ARG2 ARHGEF25 ARHGEF39 ARL4D ARL6IP4 ARL6IP5 ARMH4 ASB1 ASB13 ASH2L ASNS ASS1 ATF5
ATF7IP ATG3 ATP2B3 ATP8A2 ATPAF1 AURKA AURKC AUTS2 AVL9 B2M BAMBI BANK1 BARD1 BCAT1 BEX5 BICD1 BIRC5 BLOC1S1 BNIP3 BRICD5 BST2 BTBD9 BTF3L4 BUB1 C11orf71
C15orf61 C19orf85 C1QL1 C2CD5 C6orf120 C7orf25 C9orf40 CA4 CAAP1 CACNA2D2 CACNA2D3 CACNG7 CALB1 CALCOCO2 CALM3 CALY CAPRIN1 CARM1 CARS1 CASKIN1 CASP9 CBLN1 CBR4 CBX2 CBX3
CBX4 CCBE1 CCDC172 CCDC25 CCDC28B CCDC71L CCNB2 CCNI CCT4 CCZ1B CD200 CD24 CD320 CDCA7 CDCA8 CDK20 CDKL2 CDKN1B CDKN3 CENPA CENPH CFAP97 CHAC1 CHEK2 CHMP2B
CHRAC1 CHST2 CIMAP1D CIRBP CKLF CKS2 CLEC2L CLEC4D CLIC4 CMAS CMC1 CNIH4 CNN3 CNOT7 CNTROB COPZ1 COQ5 CORO1B COX11 COX18 CPHXL2 CR1L CRIPTO CRIPTO3 CRLF1
CTDSPL CTNND2 CTSC CUEDC2 CUL4B CUTC CXADR CXCL12 CYB5A CYP2R1 CYSTM1 DBNDD2 DCAF11 DCAF13 DCPH1 DCPS DDIT3 DDIT4 DDIT4L DDX43 DEPDC1 DGCR6L DGKE DHRS12 DMAC1
DNAJC19 DNMT3B DNMT3L DOK1 DPM3 DPP6 DPPA4 DPPA5 DPYSL3 DRD4 DSCAM DSN1 DTD1 DUSP9 DUT DYRK4 DYSF ECEL1 ECPAS EDNRA EID1 EIF1 EIF4A2 EIF4EBP1 EIF5AL1
ELOVL5 EMC2 ENOPH1 ENPP1 EOLA2 EPHA1 EPOR ERGIC1 ESRP1 ETFA ETV1 ETV4 EVA1B EXOSC8 FAM131B FAM149A FBLL1 FBP1 FBXL16 FBXO11 FDFT1 FERMT2 FGD4 FGF19 FGF21
FGF4 FGFR1 FGFR2 FGFRL1 FGL1 FILIP1 FIMP1 FMC1-LUC7L2 FNDC10 FOXH1 FRAT2 FSTL4 FUT4 FYN FZD7 G0S2 G2E3 GABRG1 GAD2 GALNT12 GARS1 GAS2L3 GATC GBA3 GBGT1
GCA GCDH GCHFR GEMIN8 GFPT1 GGACT GJA1 GK GKN1 GLI1 GLI2 GLYATL1 GNG7 GOLPH3L GPC6 GPR160 GPR180 GPRC5B GPT2 GPX8 GRB10 GRID1 GSE1 GTF2B GTF2H5
GULP1 GYG1 H1-0 H1-10 H1-3 H2AC21 H2AC25 H2AC6 H2AJ H2BC14 H2BC4 H3-3B H4C15 HADH HAGH HAS2 HAX1 HCN4 HDAC2 HDDC3 HDHD5 HESX1 HEY2 HHLA1 HLA-A
HLA-DQA1 HLTF HMCES HMGA1 HMGB1 HMGB2 HMGCL HMGCR HMGN1 HMGN3 HMMR HMX1 HNRNPA2B1 HNRNPC HNRNPDL HNRNPF HNRNPK HOOK2 HRC HRK HS3ST3A1 HSD11B2 HSD17B4 HSPBP1 HUS1
IARS1 ICA1 IDI1 IFITM1 IFITM2 IFRD1 IFT52 IGFLR1 IGSF21 IL15 IL20RB IL21R IL23A ILF2 IMPA1 ING3 INSYN2B INTS13 IQCB1 ITPR2 ITSN1 IZUMO2 JADE1 JARID2 JKAMP
KAT7 KAZALD1 KCNMB4 KCNQ2 KDM4A KHDRBS1 KIAA0319L KIF1A KIF20A KIRREL2 KLF4 KLRG2 LARP1B LARP6 LASP1NB LCORL LDHD LGALS1 LINGO2 LMBR1 LMBRD1 LMCD1 LMO4 LNP1 LOC102724560
LONP1 LOXL1 LPIN1 LRAT LRRC20 LRRC41 LRRC8B LRRC8C LRRC8D LRRN1 LSM4 LSM6 LSM8 LY75-CD302 LYPLA1 MACIR MAD1L1 MAD2L2 MAGEH1 MAL2 MALSU1 MANF MAPKAP1 MAPKAPK5 MARCHF9
MARCKS MAT2B MBLAC2 MCCC1 MCM6 MCRIP2 MCUB MDH2 MECR MEIOB MEST METTL25B METTL5 MGAT5B MGST1 MICOS13 MKRN1 MLF1 MLST8 MLYCD MMADHC MMD MOB4 MOCOS MORF4L1
MPG MPP3 MRPL13 MRPL17 MRPL18 MRPL3 MRPL40 MRPS35 MRS2 MT1E MT1G MT1H MTA3 MTFR1 MTHFD2 MTX2 MUTYH MXD4 MYCL MYO10 MYO9A MZT1 NAE1 NAGA NATD1
NBDY NDC80 NDUFA7 NDUFAB1 NDUFB4 NDUFB5 NDUFS7 NECAB1 NFE2L1 NFE2L3 NFYB NHSL1 NIBAN1 NIPSNAP2 NIT2 NKX3-2 NOL11 NPM1 NPPC NPRL3 NSMAF NSMCE1 NSUN3 NSUN7 NT5C
NT5DC1 NTS NUDCD2 NUDT7 NUDT8 NUP37 NXF2B NXPH4 OAZ1 OAZ2 OCIAD1 OLFML3 OR4E1 OSBPL5 OSGEPL1 OSGIN2 OTUD7A OTX2 P2RX1 PAGE4 PAIP1 PARP1 PBX1 PCBD1 PCDH10
PCDH18 PCDHB10 PCK2 PDCD2L PDE9A PDGFRA PDHB PEBP1 PEX3 PEX5 PHGDH PHKA1 PHLDA1 PIGF PIGO PIMREG PIP4P2 PIPOX PKIB PKN1 PLAAT3 PLEKHA5 PLIN4 PLK1 PLK4
PLSCR1 PMAIP1 PMVK PNMA2 PNPLA4 PNPLA8 POLD4 POLI POLR1B POLR2K POU5F1B PPFIA3 PPHLN1 PPIA PPIC PPM1B PPM1H PPP1R17 PPP1R1A PPP2R2B PPP3CC PRICKLE1 PRIM1 PROX1 PRPS1L1
PRSS8 PRUNE2 PSAT1 PSENEN PSIP1 PSMC6 PSMD9 PSMG1 PSRC1 PTGES3 PTP4A3 PTPN5 PTPRN2 PTTG1 PYCR1 PYGB QKI RAB32 RAB39B RAB3GAP1 RADIL RASGEF1A RASSF4 RBBP7 RBM3
RBPMS RCHY1 RCOR2 REEP5 REEP6 RESF1 RFC2 RFC4 RFESD RFLNB RFT1 RHEB RHOT1 RIT2 RMND1 RNASEH2C RND2 RNF126 RNF130 RNF138 RNF146 RNF150 RNF180 RNF187 RNF212B
RNF41 RNPEPL1 RPA3 RPL22L1 RPRM RPS6KA2 RSL24D1 RSPH10B2 RUMY4 S100PBP SACK1D SAE1 SAMD11 SAMHD1 SAPCD2 SARS1 SAYSD1 SCD SCG3 SCGB3A2 SEC11A SEC24A SELENOH SELENOM SEMA6A
SENP2 SEPHS1 SEPTIN6 SERF2 SERINC5 SFR1 SFRP2 SFT2D1 SGO2 SH3KBP1 SH3RF3 SHISA5 SHMT2 SIRT5 SLC16A9 SLC1A4 SLC1A5 SLC24A5 SLC25A1 SLC25A10 SLC25A23 SLC25A24 SLC25A37 SLC30A9 SLC33A2
SLC35A5 SLC38A1 SLC38A3 SLC5A2 SLC66A2 SLC66A3 SLC7A11 SLFN12 SLPI SMARCA2 SMARCAD1 SMDT1 SMIM10L2B SMIM19 SNAPC5 SNRPN SNX14 SOCS2 SOX12 SOX14 SOX2 SOX21 SP8 SPOCK1 SPRED1
SPSB2 SPTSSA SRSF3 SRSF7 SSBP3 ST6GAL1 ST6GALNAC3 STAC3 STAG2 STC2 STMN1 STXBP1 SUB1 SULF1 SUMO1 SURF6 SYNE4 SYT6 TADA3 TAF12 TARS1 TBC1D23 TBC1D5 TBCA TC2N
TCEA1 TCERG1L TCF7L1 TCFL5 TCL1B TCN2 TCP1 TEF TERF1 TEX19 TFB1M THG1L THOC7 THRB TIMM29 TIMM9 TIMP4 TLE2 TM9SF2 TMED1 TMED2 TMEM121 TMEM14B TMEM170A TMEM18
TMEM255B TMEM41B TMEM64 TMEM87A TMTC4 TNNI3 TNRC6C TOX TOX3 TPPP TPRA1 TRABD2B TRAPPC9 TRDN TRIB3 TRIM24 TRIM59 TRIML2 TRIOBP TRMT112 TRMT1L TSC22D3 TSEN15 TSG101 TSPAN13
TSPAN4 TTC19 TTC39B TTC9B TTLL1 TUBB TUBB2B TUNAR TXNDC12 TXNIP TXNRD3 UBE2D2 UBE2D3 UBE2S UBE2T UGP2 UGT8 ULK3 UMODL1 UNC5A UNC93A UQCC5 USP22 USP32 USP44
UTP14C VAT1L VCAN VCF2 VENTX VLDLR VPS35L VSIG10 VSIG2 VSNL1 WARS1 WBP1 WDHD1 WDR5 WDR55 WDR72 WDR76 YARS2 YDJC YEATS4 YIF1A YME1L1 ZC3H10 ZFAND1 ZFAND3
ZFP3 ZFPL1 ZIC3 ZMYND8 ZNF449 ZNF462 ZNF483 ZNF676 ZNF775 ZNF83 ZNF90 ZSWIM7

Gene set: GSE216043 3 V 9 CISPLATIN HUMAN
Study: GSE216043
